Organism: Mus musculus
Source: Enrichr library RummaGEO DrugPerturbations 2025
Set type: genes differentially expressed after treatment with a drug or compound
Resource: https://rummageo.com/

Up-regulated or higher (930):
Abhd11, Abl2, Abtb3, Acaca, Acin1, Acsbg1, Adam8, Adamtsl4, Adat1, Adcy7, Adgra3, Adgrg6, Adprh, Adrb1, Afap1l1, Ago1, Ahctf1, Ahnak, Ahsa1, Ajuba, Akt1, Alkal2, Alms1, Mak, Alyref,
Angel1, Angptl2, Ank2, Ankrd29, Ankrd52, Ankrd9, Ano4, Ap1m1, Ap1s1, Ap2b1, Apbb1, Apc, Aprt, Aqp5, Aqp9, Aqr, Por, Arhgap11a, Arhgap19, Arhgap31, Arhgdia, Arhgef18, Arhgef28, Arhgef7, Arl4a,
Arl4c, Arl6, Armc2, Armc6, Arsi, Asap2, Asf1b, Ash2l, Bnc1, Aspa, Aspm, Aspscr1, Atf7ip, Atg2b, Atox1, Atp23, Atp5f1b, Atp5pd, Atp6v1d, Atxn7l3, Atxn7l3b, Aunip, Aven, B3galnt2, B4galnt4,
B4galt4, B4galt6, Bag4, Baz1a, Baz1b, Bcar1, Bcl7b, Bdkrb2, Bdp1, Bend3, Bicd2, Birc5, Blnk, Bloc1s1, Bmp1, Bmp7, Bms1, Bok, Bpgm, Bpifc, Bptf, Brat1, Brca1, Brd3, Brf2,
Brinp3, Brip1, Brwd3, Bud23, Ca5b, Cachd1, Cactin, Cad, Cage1, Camsap3, Cand1, Capn1, Casc3, Caskin2, Casp2, Cast, Castor2, Cavin1, Cavin2, Cbx2, Ccar1, Ccdc196, Ccdc32, Ccdc57, Ccdc88a,
Ccdc88c, Ccer1, Ccnb1, Ccnf, Ccnk, Cd109, Cdc14b, Cdc23, Cdc25b, Cdc42bpb, Cdc42bpg, Cdc50b, Cdc6, Cdca5, Cdca8, Cdh15, Cdh2, Cdh3, Cdk12, Cdk2, Cdk2ap2, Cdkn2c, Cenpb, Cenpf, Cep128,
Cep170, Cep170b, Cep192, Cep85, Cetn3, Cfap184, Cfap206, Cfl1, Champ1, Chl1, Chml, Chst3, Chsy3, Ckap2, Ckap5, Cks2, Clasp1, Clock, Clspn, Clstn1, Cltb, Cndp2, Cnot12, Cnot2, Cnst,
Cntfr, Cog1, Col17a1, Col18a1, Col8a1, Commd1, Commd9, Copg2, Coprs, Cpeb2, Cpsf7, Crabp2, Crip1, Crip2, Cs, Csnk1d, Cstf2, Ctdp1, Ctdsp1, Ctnnal1, Ctxn1, Cyb561, Cyb5a, Cyp19a1, Cyp4b1,
Cyyr1, D630045J12Rik, Dcaf4, Dctn1, Dctn2, Dcun1d2, Ddhd2, Ddx19b, Ddx39a, Ddx46, Dek, Dennd5b, Depdc7, Depp1, Derl3, Dgka, Dhx37, Dhx8, Dhx9, Dicer1, Dido1, Dis3l2, Dll1, Dmac1, Dmkn,
Dmxl1, Dmxl2, Dna2, Dnai4, Dnajb1, Dnajc14, Dok5, Dot1l, Dpp3, Dram1, Drc4, Dsg3, Dspp, Dst, Dtwd2, Duox1, Duox2, Duoxa1, Dus1l, Dusp11, Dusp14, Dusp18, Dusp9, DYNLT2, E2f7,
Eda, Efcab7, Efna2, Efnb2, Eftud2, Ehd1, Ehmt1, Eif2b2, Eif2s1, Eif4ebp2, Eif4g1, Eipr1, Elavl2, Emc4, Emc8, Eml1, Eno4, Entpd5, Eogt, Eomes, Epb41, Ephb4, Ephx1, Erbb2, Erh,
Erlin2, Esyt1, Etv1, Etv4, Evpl, Exoc3l4, Exosc10, Faf2, Fam149a, Fam171a1, Fam222b, Fancm, Fasn, Fat1, Fbf1, Fbxo33, Fbxo45, Fermt1, Fgd6, Fgfbp1, Fgfr1op2, Fis1, Fktn, Flii, Flna,
Flrt2, Fmn1, Fnta, Fntb, Foxj1, Foxn1, Foxo6, Fpgs, Frmd6, Frs2, Fscn1, Fsd1l, Fst, Fubp1, Fut9, Gabpb2, Galnt18, Galnt4, Gan, Ganab, Gas2l1, Gas2l3, Gatm, Gbf1, Rgs16,
Gins4, Gjd3, Gli3, Glrx5, Glyr1, Cycs, Gna15, Gnao1, Gnaz, Gnb4, Gnptab, Golga1, Golga7, Gpat4, Gpatch3, Gpr137b, Gpr161, Gpr63, Grhl3, Grk6, Gtf2i, Gtf3c5, Hbs1l, Hdac1, Heatr1,
Hectd1, Helb, Hira, Hmgb2, Hnrnpa2b1, Hnrnpm, Hnrnpul2, Homer3, Hoxb13, Hr, Hspa14, Hspa1a, Hspa4l, Hspb1, Huwe1, Idh1, Ids, Ift122, Ift56, Igfbp7, Il17re, Il18r1, Il6st, Imp4, Impdh1,
Ina, Incenp, Inf2, Ing5, Inpp4b, Ints1, Ints3, Ipo13, Iqce, Iqcg, Irf6, Irs1, Itgb4, Itpk1, Ivl, Iws1, Jade3, Jag1, Jag2, Jarid2, Jmjd6, Jmy, Jpt1, Jup, Kalrn,
Kat14, Katnbl1, Kbtbd8, Kcnh3, Kcnk2, Kctd1, Kdm1b, Kdm5c, KHDC3L, KIAA0408, KIAA0586, Kif11, Kif13a, Kif18b, Kif1c, Kif20a, Kif26a, Kif26b, Kif27, Kif2c, KIF4A, Kif9, Kifbp, Klf2, Klrg2,
Knl1, Kremen1, Krr1, Krt14, Krt16, Krt5, Krt6a, L1cam, L2hgdh, Lad1, Lalba, Lama3, Lamc2, Lasp1, Ldah, Ldlrap1, Lfng, Lgals1, Lgals7, Lhx2, Liat1, Lima1, Limk1, Limk2, Llph,
Lmna, Lmnb1, Lmo7, Lpar2, Lrfn4, Lrrk1, Lrwd1, Lss, Lta4h, Macroh2a1, Macroh2a2, Mad1l1, Madd, Magee1, Mak16, Man1b1, Map3k2, Map3k6, Map4k4, Map6, Mapk4, Mapre2, Mapt, Mark1, Mast2,
Mast4, Lpcat4, Mcm3ap, Mcm9, Mdh2, Mdm2, Med1, Med10, Med16, Med23, Med24, Megf9, Meis2, Melk, Mepce, Mettl1, Mfn2, Mgam, Mien1, Mier3, Mif4gd, Mink1, Misp3, Mlf1, Mllt6,
Mmachc, Mmp25, Mns1, Mon2, Moxd1, Mpdz, Mprip, Mroh2a, Mrpl42, Mrps2, Mrs2, Mrto4, Msl1, Msl3, Mta2, Mtcl3, Mthfd1, Mtmr4, Mtnap1, Mtr, Myg1, Myh10, Myl6, Myo5a, Myof,
Naa35, Naa40, Nagpa, Nap1l1, Nasp, Nat8l, Nav3, Ncaph, Ncdn, Ncln, Ncoa5, Ncs1, Nde1, Ndufa2, Ndufaf4, Nectin3, Nemp1, Neto2, Nf2, Nfyc, Nherf1, Nipal4, Nkd2, Nme5, Nnt,
Nol10, Nol6, Nol8, Nop10, Nop16, Nopchap1, Notum, Cnp, Nptxr, Nr2f1, Sf1, Nsd1, Nt5c, Nt5c3b, Nuf2, Nup107, Nup153, Nup188, Nup210, Nup214, Nup35, Nup85, Nxt2, Obi1, Ocel1,
Oga, Opa1, Osbpl11, Oscp1, Otud3, Oxsr1, Pa2g4, Pabpc4, Padi2, Padi3, Pak3, Pak6, Pank1, Panx1, Pard6g, Park7, Parp1, Pbdc1, pc, Pcbp3, Pcdh7, Pcdhgc3, Pcnt, Pcnx4, Pcyox1l,
Pdcd11, Pdcl, Pde1c, Pdlim1, Pdzd4, Perp, Pex12, Pfas, Pgap4, Pgm2l1, Phactr4, Phlda3, Phospho1, Pif1, Pigh, Pip4k2a, Pip4k2c, Pitrm1, Pkp1, Pkp3, Plcb3, Plch2, Plek2, Plekhg3, Plekhh1,
Plekho1, Plpbp, Pmaip1, Pmm2, Pnkd, Pnn, Pnpla6, Poc5, Pold2, Polr1b, Polr2d, Polr2j, Polr3b, Polr3g, Polrmt, POM121C, Pomgnt1, Pomk, Pou2af1, Ppia, Ppl, Ppp1r10, Ppp1r12a, Ppp1r14b, Ppp1r14c,
Ppp2r5c, Ppp2r5e, Ppp4r3a, Pprc1, Prelid1, Prep, Prim1, Prkag2, Prkar2b, Prkdc, Prorp, Prpsap1, Prr11, Psapl1, Psd, Psmd3, Ptp4a3, Ptpn3, Ptprf, Ptprz1, Pttg1, Pum1, Purb, Pus7l, Pygo2,
Qng1, Rab23, Rab5b, Rac3, Rad50, Ralgapa1, Ranbp1, Rapgef6, Rasa4, Rassf3, Rbbp8, Rbfa, Rbl1, Rbm14, Rbm15b, Rbm19, Rbm22, Rbm28, Rc3h2, Rcc2, Recql, Reep3, Rexo2, Rfc2, Rflnb,
Rfng, Rgp1, Rgs12, Rin1, Riox2, Rnd2, Rnf126, Rnf41, Rnf44, Robo1, Rpa1, Rpl36a, Rpl41, Rps26, Rps29, Rps6ka4, Rrp12, Rtf1, Rttn, Rundc3a, Runx1, S100a11, S100a14, S100a3, S100a4,
S100a6, Sack1b, Samd1, Sart1, Saxo6, Scin, Scmh1, Scml2, Scrn1, Sdc1, Sec14l1, Sec61b, Septin9, Serpinb10, Serpinb2, Serpinb5, Sf3a1, Sap130, Sf3b5, Sfpq, Sfswap, Sgk1, Sh2b2, Sh3bgrl3, Shcbp1,
Shkbp1, Sike1, Siva1, Ska1, Slc25a19, Slc25a3, Slc25a39, Slc26a2, Slc27a3, Slc35d1, Slc35g1, Slc38a10, Slc38a12, Slc38a6, Slc39a3, Slc4a11, Slc52a3, Slc6a4, Slc6a8, Slc7a6, Slc9d1, Slco4a1, Smad5, Smarcad1, Smarcc2,
Smarce1, Smc1a, Smpd4, Snai2, Snapc2, Snf8, Snrnp200, Snrpd1, Snrpf, Snx15, Sox12, Sox13, Spag5, Spag6, Spats2l, Spef1, Sphk1, Spink5, Spmip3, Sprr1b, Sptbn1, Srbd1, Srd5a1, Srsf6, Ssh2,
Stag3, Stom, Ston2, Stx2, Sumo2, Syk, Synj1, Synrg, Syt5, Tacc2, Tacc3, Tada3, Tagln2, Tbc1d9, Tbcd, Tbl2, Tbx2, Tcerg1, Tcf7l2, Tcof1, Tecpr2, Tedc1, Ten1, Tet3, Tfap2a,
Tfap2b, Tfb2m, Tfdp1, Tgfbi, Tiam1, Timm44, Tk1, Tlcd3a, Tle5, Tlx3, Tmeff1, Tmem102, Tmem107, Tmem109, Tmem132a, Tmem19, Tmem41a, Tmem45a, Tmem64, Tmem94, Tmod2, Tmpo, Tmsb10, Tmsb4x, Tmtc3,
Tnk2, Tnrc18, Tnrc6c, Tns4, Top2a, TP63, Tpgs2, Tpm2, Tpr, Tpx2, Traf3, Trak2, Trappc5, Trim24, Trip11, Trip6, Trp53, Trp53i11, Trrap, Tsen54, Tsfm, Ttll4, Tuba1a, Tubb3, Tubb4b,
Tubb6, Tubg1, Tubgcp3, Tut1, Txlna, Txndc11, Txnrd2, Txnrd3, Ubap2, Ube2o, Ube4b, Ubn1, Ubqln2, Ubtf, Ufsp1, Unc5c, Upf1, Upf3a, Upf3b, Urb1, Usp24, Usp34, Vav2, Vim, Vkorc1l1,
Vma12, Vps50, Vsnl1, Wdr35, Wdr47, Wdr83os, Wipf2, Wnt10a, Wnt4, Wrap53, Wrnip1, Xpot, Yeats2, Ythdc2, Zcchc14, Zcchc3, Zcchc9, Zdhhc23, Zfp263, Zfp46, Zfp518b, Zfp521, Zfyve26, Zmiz2, Zmynd11,
ZNF236, ZNF282, ZNF597, Znhit1, Zyx

Down-regulated or lower (1533):
Dennd3, Plbd2, Stk39, Vdac2, Chmp2a, Mycbpap, Spc24, Zswim4, Dedd2, Ehhadh, Cadps2, Tmem87b, Pi4k2b, Vstm5, Dnpep, Myd88, Msantd4, Ctsh, Orai3, Ppme1, Hsp90ab1, Uchl1, Plin2, Ppt2, Col5a1,
CKMT1B, Csad, Eif2ak2, Stc2, Mettl9, Dock5, Niban1, Pcdha9, Ifit2, Mboat2, Irs2, Runx2, Aldoc, Kcnk1, Gpt2, Stub1, Nfil3, Parp9, Sars1, Pcmtd2, Exosc5, Ntrk3, Marchf6, Magi3, Itch,
Chmp4b, Slc25a23, Kit, Rnf43, Pigq, Maf1, Tmprss2, Naglu, Atp8a1, Irf2, Mta1, Tufm, Pafah1b3, Timm10b, Fdx2, Neurl1a, Nfe2l1, Gnaq, Myadm, Espn, Rbm47, Erlec1, Ndufv2, Rbms1, Slc33a1,
Dusp1, Tincr, Marveld1, Mgst2, Rap1gap2, Spta1, F2r, Glb1, Sft2d2, Uba7, Ass1, H6pd, Isg15, Spaar, Fhod3, Pgcka1, Sestd1, Furin, Ccdc13, Arhgef26, Ahcyl1, Noxo1, Sardh, P3h4, Plaat3,
Apol6, Cttn, Rhoj, Pi15, Psma5, Ttc22, Agpat3, Vps28, Psd2, Gcnt1, Gda, Sun2, Tlk2, Pdk2, Cdk18, Alkbh8, Pde4b, Man2a2, Nfe2l3, Cryzl1, Ifnar2, Lmo1, Elf1, Dhx58, Lap3,
Megf6, Fer, Ip6k1, Anxa3, Cbarp, Gtpbp6, Klhdc7a, Lmf1, Tnfrsf21, Eya2, Tcirg1, Arap1, Klhdc3, Snx19, Dexi, Lipe, Lpcat3, Gpx4, Dgat1, Gabarapl1, Mvb12a, Klk10, Prlr, Parp10, Dap3,
Hddc3, Birc2, Tmem250, Adamts1, Tpd52l1, Mettl26, Afdn, Clint1, Desi1, Calcoco1, Rpl6, Tm7sf2, Nt5c2, Abraxas2, Ifnb1, Ubr5, Herc6, Dhrs9, Arc, Tuft1, Eno2, Nudt18, Nars2, Tut4, Whamm,
Sik3, Prrg2, Cdc42ep1, Cd38, Mia, Ttpa, Arfip2, Bcar3, Litaf, Bcam, Mpp2, Idh2, Acod1, Chchd1, Dennd2d, Phyhd1, Klhl8, Usp35, Parp14, Ppp1r18, D5Ertd579e, Mapk3, Surf1, Midn, Tenm4,
Rnf114, Rps6kl1, Irf9, Sdhaf1, Tmem179b, Sigirr, Triobp, Inpp1, Tollip, Bicdl2, Il1rap, Lgals8, Prss8, Ccdc141, Nmnat3, Foxred2, Abcd1, Rxrb, Gpcpd1, Plpp6, Aebp1, Slain1, ZNF454, Ephb1, Ptdss2,
Plekhb2, Gjb2, Mrpl28, Il33, Rnf144a, Pld4, Efna5, Prom1, Nos3, Sh3rf1, Lrig1, Tent5a, Glul, Evc2, Fuca2, Tex264, Vkorc1, Cacfd1, Ctps2, Dennd2b, Sesn3, Oas3, Ccng2, Cebpg, Gdf5,
Myo18a, Emc9, Crat, Tnc, Matn2, Me3, Ptms, Tmem268, Ank3, Serpinh1, Lrp10, Myo6, Fbln2, Axin1, P2rx7, Sgsm2, Pxn, Klhl22, Mtmr11, Lsr, Trabd, Ripor2, Mydgf, Atp2c2, Pfkp,
Retreg1, Plekhs1, Pla2g7, B2m, Dpysl5, Gfpt1, Snai1, Pik3ip1, Gtf2h3, Ltbp1, Ehmt2, Pmepa1, Cxcl9, Adamts3, Igf2r, Asb13, Tpp1, Enc1, Creb3l4, Fat4, Fxyd1, Fbxo44, Enpp5, Lamc1, Cldn23,
Cldn3, Sftpd, Sdc4, Gadd45b, Nmi, Nucb1, B3gnt3, Epcam, Srprb, Ell3, N4bp1, Aldh7a1, Cd276, Plppr2, Fth1, Thrb, Vegfa, Supt3, Zfp36, Zfp36l2, Dlg1, Cobl, Scamp5, Mat1a, Hexa,
Lonp1, Slamf8, Fcmr, Trim25, Ece1, Stk11, Scly, Ankrd17, Pcsk5, Ap3s2, Ptov1, Tmem59, Acsl1, Igfbp3, Rpl28, Ankrd1, Tspan15, Arhgef16, Vamp8, Vipr1, Nr1h2, Ythdf3, Myh7b, Gprc5a, Foxd1,
Epb41l4b, Gabrp, Casz1, Rab34, Spp1, Tns2, Egr2, Agpat4, Mvp, Ccdc107, Pglyrp1, Dock1, Pnkp, Sfrp1, Pcdh18, Gch1, Far1, Gab2, Wls, Trim2, Inppl1, Zfp507, Sspn, Prickle1, Nelfe,
Cnn2, Dhrs3, Grina, Vrk3, Eif3k, Dapk1, Naxe, Rpl18a, Zup1, Psmb10, Etv6, Taldo1, Aplp2, Srpk1, Tmbim4, Wrn, Cited2, Tbc1d31, Wipi1, Clca2, Bak1, Nupr1, Gaa, Rps5, Mpnd,
Etfdh, Ifi35, Tmod3, Nedd4, Batf2, Mlph, Septin5, Coro2a, Snai3, Limd2, Prrg3, Camk2d, Plat, Zfp746, Il34, Fam114a1, Pspc1, Aldh2, Stard8, Krabd3, Tnfrsf10b, Ripk2, Fchsd2, Pck2, Sh3kbp1,
Ndst2, Mboat7, Fbxw4, Pea15a, Heg1, Arrdc4, Tcaf2, Adgrb1, Btg2, Mmp14, Bsg, Tle4, Alpl, Igfbp5, Vars1, Slc28a3, Lgals3, Zcchc24, Nes, Ulk2, Cope, Pstpip1, Arpin, Dab2ip, H3-3B,
Tecr, Garre1, Armcx1, Zfp2, Tpra1, Tmem108, Scara5, Ptk2b, Nufip1, Poldip3, Nthl1, Ngrn, Usp47, Ddah1, Tmem259, Fads3, Parp16, Plekhg1, Trim21, Zfpm2, Palmd, Hhat, Tapbp, Sparc, Csnk1e,
Nuak2, Kifc3, Klhl24, Cmtm8, Slco2a1, Hbegf, Sorl1, Spcs1, Tmem106a, Atp6v1c2, Sowahb, Zfp697, Barx2, Bcl2l2, Fzd4, Tmcc2, Mmab, Mrpl2, St3gal1, Flywch1, Prdx4, Gdpd2, Pfn2, Hnrnpd, Plekhb1,
Nudt9, Slc5a1, Lmo4, Slc1a1, Crebrf, Ptpn13, Stbd1, Reep6, Tspyl2, Mfge8, Irf2bp2, Slc25a20, Itih2, Atp8b2, Itm2b, Fgfrl1, Shpk, Flot1, Ccdc71, Rangrf, Ddr1, Atp6v1g1, Cox7a2l, Isyna1, Tmco4,
Mocs1, Tmem143, Arl14epl, Ppard, Slc35b2, Prss16, Nr1h3, Tnfsf13, Rgl3, Ogfr, Elmo3, Tnfrsf11a, Galnt9, Fbxl12, Adamts12, Pdgfrl, Rp9, Alcam, Arl2, Epn3, Lrrc1, Mgst1, Ptpre, Smim1, Cfap68,
Tkt, Lpcat1, Efemp2, Ltbp3, Elf3, Ilf3, Col11a1, Vcan, Sorbs3, Fam234a, Plekha2, Cdon, Map2k1, Lgr6, Prkd3, Atp1b1, Rab40c, Sharpin, Slc38a1, Fblim1, Peak1, Slc40a1, Arhgap42, Rbm43, Rabggta,
Parm1, Aig1, Eef1akmt2, Pdhb, Trip10, Liph, Sdr39u1, Cyth1, Naga, Selenos, Kif21b, Mthfs, Nckap5l, Gpr135, Sidt2, Ptpn6, Ebag9, Syngr1, Ankrd24, Muc1, Ttc12, Slc37a4, Stk10, Dbnl, Tgif1,
Tab2, Pard6b, Tceal9, Mmp2, Pxk, Il10rb, Zkscan7, Ccni, Ero1a, Cmtm3, Tmprss4, Zbtb47, Tmem176a, Adar, Tox4, Ppargc1a, Ppp3cb, Tiparp, Nlrc5, Tgfbr3, Riok2, Brd2, Tgfbr2, Tbrg1, Ap3s1,
Slc35a3, Wfdc3, Abhd2, Cd82, Ndufc2, Cmas, Actn4, Acox2, Suds3, Tmc4, Fndc3b, Myorg, Glis3, Nipsnap2, Maml2, Prkacb, Lrp5, Mta3, Echs1, Col9a1, Acadm, Slc30a2, Gm2a, Mal2, Mtss2,
Steap3, Garem1, Dmwd, Cryba4, Amotl1, Cttnbp2nl, Tgm1, Ndufb9, Mdfi, Kcnh1, Xpo6, Ankrd27, Fam20a, Mrpl17, Whrn, Rassf6, Vhl, Cd274, Usp6nl, Ehf, Tlr6, Laptm4b, Def6, Tsc22d1, Csnk2b,
Bace1, Eml2, Sfmbt2, Acads, Flywch2, Phf21a, Synj2, Tmem140, Cadm1, Srebf2, Phf10, Nxpe4, Dzip1, Nrp2, Ubac2, Wnt5b, Oxa1l, Tmem160, Them6, Nudt13, Rgma, Wwp2, Oplah, Ocm, Vwa8,
Map3k21, Irf7, Ccdc90b, Etnk1, Dcp1b, Sirt2, Krtcap2, Eepd1, Irf8, Nudt6, Slc39a14, Tcn2, Klf15, Vps37b, Nectin2, Tmem154, Scx, Ldhb, Samd5, Litafd, Smad3, Cda, Wt1, Cpeb4, Ak3,
Fah, Slc2a6, Gramd4, Msi2, Bbx, Zfp326, Pik3c2a, Zfp740, Usp11, Yars1, Tor4a, Pcca, Usp28, Tmem98, Fmnl3, Mcf2l, Ifitm10, Gas6, Asrgl1, Nfkbie, Rmdn3, Slc30a7, Rbm7, Tars1, Asap3,
Clmn, Lhpp, Gmppb, Tep1, Rraga, Ube2e2, Lcn2, Samhd1, P2ry2, Tom1l2, Insyn1, Smox, Ilk, Rab19, Cldn1, Psme1, Numbl, Bex2, Trak1, Mrps34, Adamtsl3, Paqr7, Igsf3, Ciita, Pdxk,
Rorc, Stat1, Ccrl2, ZNF623, Adgrl2, Kazald1, Adgrf5, Hap1, Angptl4, Plscr2, Lif, Kdsr, Hdgfl2, Khdrbs3, Shc1, Tpst2, Mapk13, Ncmap, Sh3bp4, Fkrp, Pbxip1, Wdr11, Hipk2, Fbln5, Prkaa2,
Uaca, Ly6e, Notch3, Polr3c, Unc119, Evc, Eif4b, Kdelr1, Arhgap32, Sik1, Slc2a9, Hebp1, Tapbpl, Socs1, Map2, Aldh3b1, Ctsa, Atosa, Hdac7, Tst, Aass, Nr4a1, Itprid1, Dusp16, Dzip3,
Zfp687, Hsd17b11, Dnmbp, IFI27L2, Synm, Usp53, Sting1, Fabp5, Spata13, Samd12, Ccar2, Slc20a1, Rab7b, Gba1, Stxbp1, Plgrkt, Rpl4, Hid1, Thsd4, Optn, Rusc2, Tmc8, Proser2, Lrrk2, Tmem276,
Adig, Zfp689, Mdp1, Eeig2, Rnf19b, Ano1, Pex19, Zfp827, Foxo1, Oxld1, Scarb2, Mief1, Cotl1, Prune1, Shroom3, Copz2, Sqle, HLA-DQA1, Ift46, Stac2, Rhpn2, Amotl2, Rps24, Myo7a, Spsb4,
Wdfy2, Nkx3-1, Grsf1, Denr, Ccdc89, Poldip2, Gtpbp2, Ctnnb1, Pde9a, Gca, Fam111a, Sqor, Dab2, Zfp750, Rem2, Plekhf1, Desi2, Pkn1, Pak1, R3hdm4, Slc34a2, Ccdc6, Chrac1, Csrnp1, Fermt2, Sdc2,
Dph7, Prr13, Nod2, Khnyn, Pgm1, Gatd1, HLA-DMA, Farp1, Btbd1, Nr3c1, Nedd4l, Skil, Map4k3, Plcg2, Ndrg1, Slc35f5, Cebpa, Myo10, Trim26, Dusp4, Krt17, Tnfrsf14, Adgrg2, Dusp5, Arf4,
Arrb1, Galk1, Ubxn6, Psmb8, Slc37a1, Mccc1, Zfand6, Pla2g6, Wdr18, Acsl4, Camk1, Pim3, Ube3a, Itpripl2, Txnip, Pias1, Fam13a, Fuz, H1f2, Cpq, Pfdn5, Arhgef10, Rigi, Plet1, Cgnl1,
Cdh23, Chpf2, Irak2, Tgm2, Mcrip2, Pnpla2, Calhm4, Esyt3, Ube2l6, Dtx4, Fhip1a, Id2, Ncam1, Sipa1l1, Bnipl, Cela1, Gnptg, Il15ra, Eci1, Hnrnpul1, Ctsd, Pltp, Ctf1, Gak, Atf3,
Tmem51, Slc30a6, Pdgfra, Bckdha, Patz1, St14, Armc8, Steap2, Kat2b, Pacsin2, Usp54, Rbpms, Fam20c, Rbfox2, Unk, Foxo3, Selenow, Clip4, Fam53a, Slc7a5, Sh2d6, Gpd1l, Bscl2, Nfia, Epm2aip1,
Wnk2, Clic1, Ndufs3, Rab3d, Ets1, Lynx1, Rmi2, Tmem243, Col5a3, Tjp1, Arhgef38, Rab11fip4, Acd, Loxl3, Pcbp4, Ndrg3, Tor1aip1, Rab17, Cdk5, Enpp3, Clu, Dpp7, Rtp4, Vtcn1, Cdcp1,
Pakap, Trp53inp2, Gstcd, Tnfaip2, Cx3cl1, Tap2, Sptb, Rnf121, Slc12a7, Kars1, Pla1a, Ppp1r11, Psmb9, Nrtn, Tac1, Lrrc8b, Mocos, Stac, Cldn7, Tnfrsf1b, Bst2, Tifa, Vamp5, Herpud2, Mlxip,
Atraid, Il11ra1, Bcl11b, Sh2d4a, Klk14, Pak1ip1, Tap1, Tlr3, Cars1, Galnt2, Fkbp11, Herc3, Ctsb, Chpt1, Rhoq, Sorbs2, Snx1, Kng1, Usp25, Tigd2, Susd4, Dact2, Rbp1, Vsir, Smurf1,
Ppib, Ubd, Crebl2, Pla2g12a, Cdc42ep3, Ppp2r2d, Acss1, Pacc1, Mapk9, Rps27a, P2rx6, Sh3gl1, Rnf213, Cd74, Slc68a1, Coq5, St6galnac2, Ly75, Mxd1, Ccn5, Eps8l2, Zkscan17, Ccdc149, Mov10, Sdr42e1,
Plod2, G6pc3, Ptpru, Bphl, Tulp3, Gid8, Prss12, Arhgap44, Tubgcp2, St7l, Polr3gl, Zfp667, Tnrc18, Iqgap2, Rnf125, Iqsec1, Clcn2, Gimap4, Zfp629, Dlg4, Zswim6, Htr1f, Pex16, Mmd, Akap12,
Ccdc102a, Atp6v1b1, Prss23, Ntn1, Gpr108, Banp, Ctsz, P4ha2, St13, Ulbp1, Arhgef3, Coq2, Tnik, Srp72, Tbc1d17, Parp12, Stat2, Tnk1, Atp10b, Rnf115, Ndufa7, Spred2, Nfatc2, Apln, Ptgs1,
Slc44a3, Nampt, Cyld, Pabpc1l, Ccn1, Bend5, Ackr2, Parp6, Jdp2, Hip1, Pxmp4, Trex1, Arel1, Aldoa, Cbx4, Lyn, Nucb2, Acsf2, Mitd1, Znfx1, Trerf1, Usp22, Fkbp5, Fam234b, Csdc2,
Fuom, Tmem175, Chac1, Errfi1, Fyco1, Bst1, Shisa5, St3gal4, Capn5, Arhgef12, Boc, Pccb, Ndufa6, Ildr1, Usf1, Mmp15, Tmem184a, Slc16a7, Ppp1r26, Rassf4, Rnf135, Cdkn1a, Nfkb1, Rassf2, Prr5,
Jmjd8, Acp2, Itprip, Acbd6, Htatip2, Zc3h7b, Slc29a1, Rgs2, Nt5e, Rhoc, Sec62, Lmtk2, Sqstm1, Gys1, Mamstr, Stk40, Rhbdl2, Yipf2, Spint1, Gng5, Hrct1, Pdgfrb, Ucp2, Bcat2, Egr1,
Prodh, Slc39a4, Nub1, Pcgf5, Rsf1, Plxnd1, Plk2, Agpat1, Islr2, Rpl13a, Uqcrb, Aff1, Kcnn4, Exph5, Pcsk6, Mgrn1, Adap1, Pwwp2b, Pskh1, Mlkl, Tspan14, Parp4, Irf1, Hcfc1r1, Tcf20,
Samd9l, Ifi30, Bmf, Npdc1, Zfp710, Sntb1, St3gal5, Slc25a13, Wipi2, Tle6, Tor3a, Rabac1, Tmem176b, Tm9sf1, Arhgef2, Rnf130, Sbno2, Cd47, Spint2, Bckdk, Adgre5, Klf9, Akna, Gsap, Foxq1,
Epb41l1, Polr2e, Kif13b, Adcy8, Kdm7a, Dnase2a, Ada, Mfap3l, Mxra8, Lemd2, Bhlhe40, Mgp, Chchd10, Phactr1, Psmb4, Cyc1, Fgf13, Trpm6, Cfap70, Pex6, Taok3, Cd81, Rnf5, Timp1, Gprc5b,
Icam1, Fndc3a, Pabpc1, Casp7, Eif4e3, Dock11, Cadm4, Klc3, Tmbim6, Ppm1b, Slc25a33, Daxx, Gfus, Npas2, Twsg1, Fem1a, Slc4a4, Usb1, Spsb1, Antkmt, Noc4l, Ip6k2, Prdm1, Trim44, Lgals3bp,
Rpl22l1, Sphk2, Azin2, Nedd9, Dnajc19, Efr3a, Gnl1, Tjp3, Phkb, Sel1l3, Tspan33, Plekhh2, Hspb2, Mad2l1bp, Mme, Slc5a9, Frmd4a, Prkra, Inpp5f, Aga, Psme2, Dhx36, Prag1, Fbxo2, Txndc16,
Rras, Isg20, Itpka, Cers3, Nim1k, Zfp128, Xaf1, Csf1, Bspry, Unc93b1, H2ax, Kctd14, Dtx3l, Senp6, Rnasel, Slc39a7, Sod2, Tmcc3, Fbxo17, Rasd1, Rnf19a, Klhdc8a, Map3k4, Tln2, Klf13,
Chst5, Cd14, Gpc4, Glrx, Cacna1b, Smagp, Trpv6, Sgms2, Fbxo21, Tmem223, Enpp4, Ccl27a, Abcb9, Cyp7b1, Cers5, Agtrap, Zdhhc20, Dhx57, Ipo4, Ccdc12, Htr1b, Erap1, Gpat3, Cmtr1, Igf2bp1,
Sec24c, Igsf8, Pfkfb4, Vasp, SERHL2, Lsm14a, B3gnt7, Stk24, Cryl1, Sdc3, Bambi, Krt18, Pik3ap1, Rnpep, Creb3l1, Epha7, Alg12, Zdhhc12, Slc48a1, Mri1, Cry1, Slpi, Septin8, Gpaa1, Bnip3,
Ppp1r15a, Ddx39b, Mcfd2, H1f0, Snx10, Taf8, Wdtc1, Vmac, Zc2hc1a, Mrtfa, Dusp28, Atp2b4, Xdh, Egln3, Mtarc2, Ano9, Wwtr1, Arhgef40, Itga8, Ghrl, Fundc2, Slc45a3, Vps11, Zfp112, Itga7,
Pacsin3, Caly, Osbpl10, Uap1l1, Dhcr7, Rnf31, Cmpk2, Col9a2, Ramp1, Rasal1, Ptger4, Dcps, Gemin7, Yaf2, Ccser1, Lrrc8d, Pld3, Elob, Fzr1, Ifih1, Plcd1, Rchy1, Pdgfc, Nubp1, Thyn1,
Il18bp, Il1rn, Ccdc28a, Idnk, Gng12, Elovl5, Parp3, Tmem125, Prkd2, Pkd2, Ltf, Fn1, Lipa, Git2, Lrrc8e, Zfand3, Helz2, Ogfrl1, Dlc1, Trib1, Akr7a5, Abhd16a, Trafd1, Clk3, Ticam1, Saraf,
Cmtm6, Ano10, Eva1b, Inpp5d, Matn4, Rbck1, Tnfsf10, Ank, Crb3, Il1rl2, Tril, Fstl3, Fam3c, Adam15, Cracdl, Actr8, Nos2, Cldn4, Ap1m2, Tnfrsf1a, Atp6v0a2, Epb41l4a, Ptprk, Atp5f1d, Keap1,
Foxc1, Fhip1b, Ppp6r1, Sppl2a, Paqr4, Elf5

Gene set: GSE153189 1 V 3 INTERFERON GAMMA MOUSE
Study: GSE153189
